Set: ADGRF5
Organism: Homo sapiens
Source: Harmonizome dataset LINCS L1000 CMAP CRISPR Knockout Consensus Signatures
Set type: gene perturbation
Association: gene-gene associations by differential expression of gene A following perturbation of gene B
Measurement: gene expression by L1000 assay
adhesion G protein-coupled receptor F5.  (NCBI Entrez Gene Database, 221395)
Link: https://ncbi.nlm.nih.gov/gene/221395

Increased expression (250):
MMP12, CXCL12, SLC5A6, AREG, MME, SFRP4, TFF1, CEACAM5, ISG20, RBM34, PDZK1IP1, LXN, IFI27, BHLHE41, XIC, HEPH, AOC1, PI3, ABLIM1, HSPA2, CRABP1, CLTB, IFIT3, BAMBI, ASS1,
AKAP12, PADI2, IKBKE, FCGBP, KLK10, ALCAM, MAL, SLC2A5, CEMIP, NEBL, TMEM176A, ACTA2, S100A7, COG7, CXCL8, GPR137B, RASSF2, SPRR3, PLAU, TNFAIP3, EGR2, GUCY2C, ZFP36L2, NRCAM, CLIC5,
ETHE1, KCNJ16, HTRA1, TMEM176B, RNF167, ATF3, RGCC, RNASET2, LY96, IFI16, OLFM4, IL32, TSPAN8, ID3, BASP1, HMGCS2, RARRES1, MMP7, CDH17, SNCAIP, GARRE1, FGF1, PTGER4, FABP7, PALLD,
TRIM16, CHGB, MARCKS, CLDN8, SLC67A1, COL10A1, GPX2, SLC12A2, MAB21L2, SLC4A4, DPEP1, PFKFB3, CCN2, GBP2, RUBCNL, H2AC6, SRPX2, MAFF, GM2A, CRK, S100P, INHBA, GALNT6, MVP, CXCL13,
BBOX1, KLK6, TLE4, PDE4B, ISLR, RRAGD, ACP5, LTBP2, CLDN10, TRIM29, LAPTM5, TRIM22, IL2RG, SPINK4, SERPINB1, NTRK2, CHST15, SLC26A3, EIF5A, BCL2A1, ID4, FBLN5, ADM, VCAM1, TARBP1,
IFITM1, PNMA2, MMP3, MT1X, SLC22A4, LHFPL6, CDK14, ADAM12, AKT3, SAT1, LAMP3, ROBO1, AK4, UCHL1, RCAN1, DUSP5, ERAP2, RAB29, CDKN1A, ANK2, PRKCQ, SULF1, BMP7, C1S, GPA33,
GSDME, RELB, CALB1, ZNF652, MUC2, FGFBP1, PAPSS2, MT1F, SLC7A7, DAB2, TRIB2, PCSK1N, CXCL5, RAB11FIP1, PHLDA1, CRYAB, IGFBP4, THBS2, DACT1, CXCL2, SERPINB5, DKK3, WNT2, SEMA5A, FAM171A1,
NPIPB3, TARP, OPTN, FGFR4, ARID5B, PITX3, LAMC2, IRF8, SPON1, CREB3L1, NES, TPM4, CA2, ADD3, PABPC4, JPT1, ADO, CLDN7, EEIG1, NEDD9, DLST, PLEK2, SOX9, HSP90AA1, ALOX5AP,
PHLDA2, CEACAM7, NLRP2, KLF6, MMP9, REL, SGK1, DOK5, ADAMTS1, FXYD3, FMO1, SULT1B1, TP53I3, ELL2, PDGFRA, LASP1, COL5A2, SLC16A4, IFIT1, TRIP6, SATB2, FOSB, PELI1, ICA1, PLAUR,
ASXL2, MX1, EDEM1, HTR2B, PCSK5, IFNGR1, RFTN1, SLC46A3, MCL1, SKAP2, TM4SF1, CAST, REG1A, SIRPA, CH25H, ARPC1B, BTF3P11, GATM, FABP5, H2BC5, BICC1, ZMAT3, GRAMD2B, RUNX1, TBX2

Decreased expression (249):
RPS4Y1, NFATC3, CNPY3, TPSAB1, BCHE, IGFBP1, NVL, KDM5D, DCLK1, ERBB3, CPB1, GNAS, SLIT2, COL4A5, ARHGAP29, SKIC2, DPT, DEGS1, AKR1C2, RXRA, FGG, STK26, SCGB1A1, AKR1C1, PYGL,
HOMER2, EIF1AY, GATA2, CLGN, REEP1, IKZF1, SCUBE2, PNN, THAP12, LDOC1, GPX3, TSPAN13, NPY, TBC1D9, TMSB15A, SMARCA1, FASN, TM7SF2, MLPH, SERPINA7, PFN2, PCP4, ADCY1, S100A4, APOA2,
SLBP, ESR1, APOD, PDGFC, PLAAT1, PTGER3, EXPH5, SLC29A1, INPP5A, EDRF1, SERPIND1, AHSG, GRB14, NRGN, ACSL4, PIK3R1, TARDBP, SLC22A1, SEPTIN2, PRDX2, MAOA, OTUD3, SC5D, ADIPOR2, HOXB2,
TACC3, PLD3, RAPSN, CAMKK2, KLHL23, MECOM, RCAN2, SLC75A1, ESRP2, EFHC2, SPRY1, AKR1B1, FGL1, NPM3, WFDC2, PPP3CA, BAD, COL4A6, CP, BEX1, GNMT, CST3, STK39, CALML5, CREB1,
FGFR1, GSE1, LUC7L3, PLCB1, CTSV, CHKB, HAUS3, FBXO5, ELOVL4, IQGAP2, KLHDC3, TGFB1, CRP, IGF2BP3, USP7, LRIG1, CDK2AP1, TFAM, NCKAP1, ABCG1, PPP1R1A, FBXO11, TGFBR3, DDX3Y, E2F8,
SFTPA2, LGR4, SLC39A6, PCGF3, DSC1, SFTPB, FN1, EPHA4, SAA4, PAXIP1, MBL2, CUEDC1, DNMT1, PTPN13, ATP5ME, PLA1A, UAP1, FOXA1, PFKL, RDH11, VTCN1, COCH, DNAJA3, ACSL1, CPB2,
CROCCP2, IMPA2, CFTR, KCTD5, CST6, RACGAP1, ATF1, AKR1D1, DVL1, POLR2L, APMAP, GPR88, NINL, ING3, PGC, PPP1R3C, TRIM13, STUB1, DYNLT1, UBL3, ACSL3, HPN, IPO9, CIT, CRLF1,
AFP, NSD2, ADGRF5, CCL19, BTBD3, MEA1, CYP4B1, FAM149A, ODC1, SLC38A4, SYPL1, ZNF217, ABCD3, SUB1, TMEM106C, TBCD, AURKA, MEOX1, HOXB6, NAXD, NPY1R, DAPK1, HNRNPA3, APOB, SEPTIN10,
RERE, ATAD2, SERPINA6, NXN, DDX39A, CKAP2, CTSH, CCL20, USP13, PAFAH1B1, LAMP2, NAPA, EIF2AK2, TMEM14B, LCE2B, GNAO1, ATG4B, FAM120A, SLC19A2, STK3, APOF, SPTSSA, ANKRD11, EIF4G3, GSTM3,
IGSF3, MRPL20, PRKCB, NBPF10, AMBP, CYP2A6, CEP76, GLO1, TMX4, TIPRL, MICALL1, F13B, SFTPD, MUC6, DCT, SERPINA4, CTH, RAD51AP1, FBXO28, RNF115, HELLS, PRAME, DKC1, CCNT2
